Gene list: CPC006 SKMEL1 6H-vorinostat-10.0
Species: Homo sapiens
Database: Enrichr library LINCS L1000 Chem Pert
Set type: genes differentially expressed after treatment with a drug or compound
Resource: https://clue.io/

Up-regulated or higher (90):
CORO1A, AVEN, ARFGAP1, LEPR, SLC5A6, EPS8L1, CHD3, APLNR, CALU, C10orf95, COQ8A, P2RY2, ITGB3, NRF1, CAPNS1, ADAMTS7, CLSTN1, CAPRIN1, FMO2, POGLUT2, CD8B, FERMT2, LAMP5, ADGRG1, RETREG2,
AURKA, DLEC1, ARL4C, CNOT8, GOLGA1, IFI44L, BZW1, PHKG2, DUSP1, ACADL, LDAH, AKR1C2, EPHB3, COPS7B, CYP2A7, CPOX, ANGEL2, GRWD1, ZXDC, MTERF3, SLC27A3, DGAT1, ABCC8, INHBE, ABCA3,
PTMA, APOOL, ADAM12, ADAM3A, SLC25A14, FOXG1, CNOT3, MELK, CSGALNACT2, NPHS1, ZXDB, CPED1, AGRN, EZH1, RAB27A, ZWINT, PTPRC, ABCA6, ARID1A, PLS1, ISOC1, ADAMTS8, PPIG, ALDH7A1, CDKN1B,
PRLH, ABCA5, CYP2A6, ASRGL1, PHGDH, AP3S2, HCG4, FCGR2C, STUM, UTP14A, CTBP2, HNRNPUL2, NTRK2, CRB1, CEP85

Down-regulated or lower (73):
- APOB (apolipoprotein B)
- LINC01565 (long independently transcribed non-coding RNA 1565)
- REEP4 (receptor accessory protein 4)
- KDELR2 (KDEL endoplasmic reticulum protein retention receptor 2)
- FOXD3 (forkhead box D3)
- LHX2 (LIM homeobox 2)
- REG1CP (regenerating family member 1 gamma, pseudogene)
- CCNC (cyclin C)
- CRK (CRK proto-oncogene, adaptor protein)
- SHB (SH2 domain containing adaptor protein B)
- EYA2 (EYA transcriptional coactivator and phosphatase 2)
- ARID5B (AT-rich interaction domain 5B)
- ARHGEF3 (Rho guanine nucleotide exchange factor 3)
- RRAGA (Ras related GTP binding A)
- TOX (thymocyte selection associated high mobility group box)
- SGF29 (SAGA complex associated factor 29)
- CHML (CHM like Rab escort protein)
- DDX4 (DEAD-box helicase 4)
- HTR5A (5-hydroxytryptamine receptor 5A)
- PRP4K (pre-mRNA processing factor kinase PRP4K)
- ITFG2 (integrin alpha FG-GAP repeat containing 2)
- GABRR2 (gamma-aminobutyric acid type A receptor subunit rho2)
- PLEKHH3 (pleckstrin homology, MyTH4 and FERM domain containing H3)
- FGA (fibrinogen alpha chain)
- RBMS1 (RNA binding motif single stranded interacting protein 1)
- PRDX6 (peroxiredoxin 6)
- USP14 (ubiquitin specific peptidase 14)
- AKAP9 (A-kinase anchoring protein 9)
- FAM149B1 (family with sequence similarity 149 member B1)
- IGFALS (insulin like growth factor binding protein acid labile subunit)
- HUS1 (HUS1 checkpoint clamp component)
- ACTR2 (actin related protein 2)
- FOXI1 (forkhead box I1)
- PPP1R17 (protein phosphatase 1 regulatory subunit 17)
- DDX3X (DEAD-box helicase 3 X-linked)
- PKLR (pyruvate kinase L/R)
- DMAC2L (distal membrane arm assembly component 2 like)
- CCHCR1 (coiled-coil alpha-helical rod protein 1)
- GPR137 (G protein-coupled receptor 137)
- TANK (TRAF family member associated NFKB activator)
- CPD (carboxypeptidase D)
- DDR1 (discoidin domain receptor tyrosine kinase 1)
- ATP2A3 (ATPase sarcoplasmic/endoplasmic reticulum Ca2+ transporting 3)
- OPLAH (5-oxoprolinase, ATP-hydrolysing)
- CRBN (cereblon)
- ASXL2 (ASXL transcriptional regulator 2)
- BBS4 (Bardet-Biedl syndrome 4)
- LDB3 (LIM domain binding 3)
- SH3BP5 (SH3 domain binding protein 5)
- CGGBP1 (CGG triplet repeat binding protein 1)
- DAXX (death domain associated protein)
- BRF2 (BRF2 general transcription factor IIIB subunit)
- ADSL (adenylosuccinate lyase)
- PCM1 (pericentriolar material 1)
- APBA3 (amyloid beta precursor protein binding family A member 3)
- NALF2 (NALCN channel auxiliary factor 2)
- TMPRSS3 (transmembrane serine protease 3)
- AKT2 (AKT serine/threonine kinase 2)
- H3C8 (H3 clustered histone 8)
- PUS7L (pseudouridine synthase 7 like)
- IL16 (interleukin 16)
- ANK1 (ankyrin 1)
- TOP2A (DNA topoisomerase II alpha)
- SYNE2 (spectrin repeat containing nuclear envelope protein 2)
- VCL (vinculin)
- ANKRD10 (ankyrin repeat domain 10)
- FASTKD5 (FASTK mitochondrial RNA regulator 5)
- ZNF287 (zinc finger protein 287)
- MYL9 (myosin light chain 9)
- BAK1 (BCL2 antagonist/killer 1)
- MNAT1 (MNAT1 component of CDK activating kinase)
- TBC1D31 (TBC1 domain family member 31)
- CASP3 (caspase 3)
